CRCGN014_HEPG2_24H:E07
Homo sapiens, Harmonizome dataset Carcinogenome Chemical Perturbation Carcinogenicity Signatures

UnTrt perturbation at 24 h in HEPG2 (Carcinogenome)

Set type: small molecule perturbation
Association: gene-small molecule perturbation associations by differential expression of gene following small molecule perturbation
Measurement: gene expression by L1000 assay

Increased expression (73):
- E2F2 (E2F transcription factor 2)
- P4HTM (prolyl 4-hydroxylase, transmembrane)
- ADRB2 (adrenoceptor beta 2)
- GNAI1 (G protein subunit alpha i1)
- AMDHD2 (amidohydrolase domain containing 2)
- GSTZ1 (glutathione S-transferase zeta 1)
- TIAM1 (TIAM Rac1 associated GEF 1)
- MAP7 (microtubule associated protein 7)
- ATP11B (ATPase phospholipid transporting 11B (putative))
- SATB1 (SATB homeobox 1)
- MICALL1 (MICAL like 1)
- UBQLN2 (ubiquilin 2)
- DYNLT3 (dynein light chain Tctex-type 3)
- KLHL21 (kelch like family member 21)
- CARMIL1 (capping protein regulator and myosin 1 linker 1)
- HDGFL3 (HDGF like 3)
- CHN1 (chimerin 1)
- ZNF589 (zinc finger protein 589)
- VGLL4 (vestigial like family member 4)
- VAV3 (vav guanine nucleotide exchange factor 3)
- DDX42 (DEAD-box helicase 42)
- PMM2 (phosphomannomutase 2)
- KCNK1 (potassium two pore domain channel subfamily K member 1)
- LOC122526780 (uncharacterized LOC122526780)
- ARL4C (ARF like GTPase 4C)
- GAA (alpha glucosidase)
- CCNF (cyclin F)
- PRR15L (proline rich 15 like)
- RPP38 (ribonuclease P/MRP subunit p38)
- TBP (TATA-box binding protein)
- ABHD6 (abhydrolase domain containing 6, acylglycerol lipase)
- CCDC85B (coiled-coil domain containing 85B)
- MAST2 (microtubule associated serine/threonine kinase 2)
- MAPK6 (mitogen-activated protein kinase 6)
- CCL2 (C-C motif chemokine ligand 2)
- TIMM17B (translocase of inner mitochondrial membrane 17B)
- FZD7 (frizzled class receptor 7)
- AGL (amylo-alpha-1,6-glucosidase and 4-alpha-glucanotransferase)
- DSG3 (desmoglein 3)
- COL9A1 (collagen type IX alpha 1 chain)
- GARRE1 (granule associated Rac and RHOG effector 1)
- ABCC5 (ATP binding cassette subfamily C member 5)
- EVL (Enah/Vasp-like)
- HIVEP3 (HIVEP zinc finger 3)
- MKNK1 (MAPK interacting serine/threonine kinase 1)
- TENM3 (teneurin transmembrane protein 3)
- CHAF1B (chromatin assembly factor 1 subunit B)
- PITPNB (phosphatidylinositol transfer protein beta)
- RNF208 (ring finger protein 208)
- SLC13A4 (solute carrier family 13 member 4)
- OXCT1 (3-oxoacid CoA-transferase 1)
- SLC2A8 (solute carrier family 2 member 8)
- NUTF2 (nuclear transport factor 2)
- TOM1L2 (target of myb1 like 2 membrane trafficking protein)
- CD40LG (CD40 ligand)
- GDPD5 (glycerophosphodiester phosphodiesterase domain containing 5)
- CHEK2 (checkpoint kinase 2)
- COL4A5 (collagen type IV alpha 5 chain)
- LY86 (lymphocyte antigen 86)
- CASQ2 (calsequestrin 2)
- PES1 (pescadillo ribosomal biogenesis factor 1)
- CRELD1 (CRELD disulfide isomerase 1)
- VTA1 (vesicle trafficking 1)
- CD48 (CD48 molecule)
- COL10A1 (collagen type X alpha 1 chain)
- TYW1 (tRNA-yW synthesizing protein 1 homolog)
- SLC7A6 (solute carrier family 7 member 6)
- USP13 (ubiquitin specific peptidase 13)
- CFAP298 (cilia and flagella associated protein 298)
- ST3GAL5 (ST3 beta-galactoside alpha-2,3-sialyltransferase 5)
- TATDN2 (TatD DNase domain containing 2)
- SH3GL3 (SH3 domain containing GRB2 like 3, endophilin A3)
- ZNF26 (zinc finger protein 26)

Decreased expression (49):
- CNDP2 (carnosine dipeptidase 2)
- TARBP1 (tRNA guanosine 2 -O-methyltransferase TARBP1)
- ZDHHC6 (zDHHC palmitoyltransferase 6)
- VAT1 (vesicle amine transport 1)
- DNAJA3 (DnaJ heat shock protein family (Hsp40) member A3)
- KDM3A (lysine demethylase 3A)
- TRIB3 (tribbles pseudokinase 3)
- TLE1 (TLE family member 1, transcriptional corepressor)
- LDHD (lactate dehydrogenase D)
- HSD17B11 (hydroxysteroid 17-beta dehydrogenase 11)
- ITFG1 (integrin alpha FG-GAP repeat containing 1)
- GDF15 (growth differentiation factor 15)
- HACD3 (3-hydroxyacyl-CoA dehydratase 3)
- AKR7A2 (aldo-keto reductase family 7 member A2)
- PPP2R3C (protein phosphatase 2 regulatory subunit B''gamma)
- COG2 (component of oligomeric golgi complex 2)
- JMJD6 (jumonji domain containing 6, arginine demethylase and lysine hydroxylase)
- TM9SF3 (transmembrane 9 superfamily member 3)
- LSM5 (LSM5 homolog, U6 small nuclear RNA and mRNA degradation associated)
- UBE3C (ubiquitin protein ligase E3C)
- IARS2 (isoleucyl-tRNA synthetase 2, mitochondrial)
- TOMM34 (translocase of outer mitochondrial membrane 34)
- ITGB1BP1 (integrin subunit beta 1 binding protein 1)
- MRPS2 (mitochondrial ribosomal protein S2)
- TENT4A (terminal nucleotidyltransferase 4A)
- SCCPDH (saccharopine dehydrogenase (putative))
- RNF167 (ring finger protein 167)
- ZMIZ1 (zinc finger MIZ-type containing 1)
- LAP3 (leucine aminopeptidase 3)
- NRIP1 (nuclear receptor interacting protein 1)
- MAPK13 (mitogen-activated protein kinase 13)
- CDC20 (cell division cycle 20)
- TRIM8 (tripartite motif containing 8)
- AKR7A3 (aldo-keto reductase family 7 member A3)
- CRK (CRK proto-oncogene, adaptor protein)
- DHRS7 (dehydrogenase/reductase 7)
- DNM1L (dynamin 1L)
- SLC35F2 (solute carrier family 35 member F2)
- ZW10 (zw10 kinetochore protein)
- ADI1 (acireductone dioxygenase 1)
- LOC107986346 (mitochondrial import receptor subunit TOM7 homolog)
- PCNA (proliferating cell nuclear antigen)
- SLC7A5 (solute carrier family 7 member 5)
- YME1L1 (YME1 like 1 ATPase)
- HPCAL1 (hippocalcin like 1)
- CAPN1 (calpain 1)
- RBM39 (RNA binding motif protein 39)
- CDHR1 (cadherin related family member 1)
- DUSP14 (dual specificity phosphatase 14)
